U87-Mg V0 Mapped Murine GSE60530 1
Mus musculus, Enrichr library RNAseq Automatic GEO Signatures Human

Study: GSE60530
Set type: genes differentially expressed between conditions of a GEO RNA-seq study

Up-regulated or higher (250):
Krt17, Pik3r1, Agmo, Luzp2, Omd, Vamp8, Rab7b, Dach1, Ugp2, Tll1, Ctsk, Cilp, Wipf1, Ldb2, Pth1r, Fgf1, Osr2, Cpxm2, Dmd, Gucy1a1, Prdm1, Rnf180, Aldh7a1, Mstn, Pde3a,
AP000349.2, Serping1, Slc29a4, Sspn, C1QTNF3-AMACR, Fbln1, Htr2a, Tram2, Hipk3, Ecm2, C1qtnf7, Fat4, Als2cl, RP11-85G20.2, Sorbs1, Vegfd, Sema3g, Dsp, Alb, HLA-DQA1, Dapl1, Jdp2, Pdgfrb, Dcn, Srgap3,
Rbms3, Atrnl1, Slc16a4, Plxdc2, Rnf150, Chrna1, Ogn, CTD-2206N4.4, Fbln5, Wnt10a, Fam13b, Slc22a4, Cap2, Mef2c, Igfbp4, Tns1, Scara5, Spin4, SLC2A11, Plek, DEFB124, Lims2, Cadm3, Rnf123, Runx1t1,
Tox3, Kcnj8, F8a, Irag1, Olfml1, Igf1, RP11-166J22.1, Adamts2, Kera, Hr, AP000349.1, Fbxl7, Slc9a9, Ccn5, Pten, Zbtb47, Mmp12, Akap5, Lamp5, Aldh1a1, Sugct, Tspan2, Vit, C8ORF34, Scn3a,
Aebp1, Daam2, Ddit4l, Pvalb, Ttc13, SCD5, Fbln2, Bmpr2, Lce3a, Hapln1, Kdelr3, Meox2, Nexn, Get1, Mfap4, RP11-329A14.2, IGFL2, Grik2, Rassf2, Rgl1, Cdk15, Cd101, Stmn2, C1qtnf3, Lmod1,
Tagln, Fibcd1, Dnajb4, Nrip2, C1qtnf6, Mllt3, Gpm6a, Smoc2, Ghr, Nap1l3, Epyc, Dtx1, Cpxm1, UGT2B4, Myl4, Rcsd1, Plp1, Tmem64, Negr1, Aspn, Fndc1, Cd34, Pde4d, Nnt, Tgfb2,
C1qtnf2, Abcb4, H3f3a, Hmcn1, Prelp, Mylip, Ptprd, Dipk1a, Mrgprf, RGPD1, Kifap3, Frzb, Ifit2, Chrdl1, Ppfibp2, Podn, Comp, Klhl41, Jph2, Fmo1, RP11-334L9.1, Selenop, Ninj2, Lamb3, Plxdc1,
Col8a1, Medag, Fndc5, Atp1b2, Ctnnb1, Ralgps2, Cryba4, Tgfb3, RPL9P9, Grip2, Cd4, Sfrp2, Il16, Crygs, Rgs5, Scn2a, Tmem130, Tes, Azin2, Lrrc32, Scn7a, Ephx1, Hnmt, Nkd1, Cxcl9,
Lrrc4, Adamts9, Sparcl1, Cd300c, Dpt, Tppp3, Olfm2, Itsn1, Faf1, Mmp11, Shank3, Oas2, Tnfsf10, Plin2, Brinp3, Crybb1, Nxn, Sesn3, Eln, Dio2, Casq1, Fgl2, Muc15, Epb41l3, C14ORF105,
Vash1, Npy1r, Drp2, Ccn4, Col1a2, Cmklr2, Ntrk3, Tinagl1, Gria3, F13a1, Tmem106b, Sync, Kctd4, Csrp2, Rassf9, Zpld1, Rnpep, Mgst2, Gsdma, Ephb3, Slc7a8, Vamp5, Ccdc146, Chn1, Cacna1g

Down-regulated or lower (250):
Proser1, RPS2P5, Mims1, Mllt6, Bloc1s1, ZNF778, Cdan1, C19ORF48, Gmds, Klhdc4, Tufm, Haus6, Ints3, Nup205, Wdr90, Cers2, Mafg, ZNF514, Mrgbp, E2f4, SLX1A, Tcof1, Fgfrl1, Agpat4, Csnk2a2,
Ube2m, Arhgap19, Dhcr24, Il6ra, Nob1, Fkbp4, Pitpnc1, Pif1, Pdp2, Nup188, Slco4a1, Hk2, Fam20b, Yeats2, Ak2, Ube2i, Kynu, Bhlhe40, Ier3, Stip1, Gabpb2, Cndp2, GOLGA8A, Kmt2b, Plcxd1,
Las1l, Exosc5, Hmga2, Gprc5a, Larp4b, Mettl1, CH17-472G23.4, Pom121, Wbp2, Jpt2, Impdh1, Pgk1, Eno2, Prmt1, Bag1, Slc16a1, Agtpbp1, Tdrkh, Rccd1, Mapkapk5, Ankrd11, AFG3L1P, Dhodh, Trap1, ZNF337,
Aurkb, Tmem97, Mtmr4, Noc2l, Ticrr, Carmil2, Ssu72, Epb41, Incenp, Irgq, Rpap1, Fam219a, Hdhd5, Mafk, Flvcr1, Rttn, Iars1, Tmem41a, Aen, Tubgcp4, Rpl9, Sf3b3, Rps16, Smg1, Me2,
Kars1, Gemin4, Uxt, Timm17b, Atxn2l, Bicdl1, NBPF8, Prpf8, Ska1, Usp36, Usp53, Cdca5, Gins2, Acad9, Socs3, Aqp7, Leng8, Poldip2, Ankrd48, Mrpl28, Lyar, Dido1, Exosc6, Zdhhc13, Slc37a3,
Fbl, Shb, Fanca, Prelid3b, Mnt, Ptprh, Gga3, RP11-22B23.1, Ccnt1, Pxn, Dnaja3, Smyd5, Ddx11, Icosl, RP11-109L13.1, Slc68a1, RTEL1-TNFRSF6B, Timm10b, ZNF586, AL354822.1, Cep72, Slc25a37, Dennd4b, C1ORF43, Nlrc5,
Fam89a, Aldoa, Slc19a3, Sack1g, Irak2, Rsl1d1, Zfp473, Kat5, PPP4R1L, Igf2bp2, PLEKHM1P1, Abcc1, Akap1, Pdk1, Adgrv1, Wdr59, Aurka, Map2k1, Topbp1, Nop14, Fbrs, Smim12, Cxxc1, Fanci, Jmjd6,
Rnmt, Rps2, Srrm2, Rae1, Foxl1, Usp24, TATDN2P2, Bckdk, RP11-384K6.6, EMC3-AS1, Nek6, DUSP8P5, Srcap, Nol3, Clasrp, Slc7a1, Foxk1, Nelfcd, Kif5c, Mzf1, Gys1, Eloa, Ttf2, AC010642.1, Tbrg4,
Asphd1, Nup93, Xpo6, Fbxo43, Ppip5k1, Rtel1, ZNF587, ZNRD1ASP, Tnnt1, Ankhd1, Rbm28, Plagl2, Dgkh, Bnip3, Ssrp1, Kif22, Ldlr, Ube2o, Sh3bp2, Secisbp2, Gga2, Slc2a3, Tbc1d10b, Slc6a20b, Rfwd3,
Hectd4, Dctpp1, Osmr, Hnrnpa1, Vegfa, Elf4, Tpcn1, BOLA2B, NPIPB5, Ppp1r15a, Pudp, Pgam5, Gabpb1, Ilf3, Eri2, Rad54l, Pnkp, Rcl1, Odf2, Aunip, Spen, Plk1, RP11-206L10.2, Sfswap, Pole
